Organism: Mus musculus
Source: Enrichr library HDSigDB Mouse 2021
Set type: gene signatures collected for Huntington's disease research
Resource: https://www.hdinhd.org/

Genes (180):
Acadm, Acy3, Adcy6, Alk, Angpt1, Ankrd13a, Anxa11, Arl10, B3galnt2, Bcl2l14, C1ql4, Capn15, Carhsp1, Caskin2, Cbx7, Cchcr1, Cd82, Cdkn1b, Cfb, Chdh, Chp2, Cirbp, Cnksr3, Cnot12, Col11a2,
Col28a1, Col9a2, Cpb1, Cpox, Cpxm2, Cyb5d1, Cyth1, Ddx60, Dmrta1, Dpf1, Dr1, Dusp3, Dynll2, E2f2, Eda2r, Efnb3, Efs, Eif4ebp2, Elp3, Emx1, Enc1, Eya4, Fam120c, Fbxl19, Fcrl6,
Fgd3, Fgfr4, Fkbp9, Foxo4, Fus, Galk1, Galnt10, Galnt2, Galnt4, Galnt6, Glt1d1, Gnai1, Greb1, Gtpbp2, Hhipl1, Hip1r, Hmgb1, Hspa1l, Icam5, Id1, Ifi35, Il12rb1, Il17rb, Inka2, Irf9,
Itgb3, Itpripl1, Kctd14, Khnyn, Klf13, Klhl21, Klhl28, Klhl35, Lctl, Lin28a, Lix1l, Lrch4, Lrrc43, Lzts2, Man1b1, Megf8, Meiosin, Moap1, Mpp2, Mta2, Naaladl2, Nipal3, Nsg2, Nudt21, Nup188,
Otud7b, P2rx7, Pam, Pax5, Pcdhga6, Pdcd11, Pdk4, Piezo2, Pla2g5, Pld6, Plxnb3, Pou3f4, Ppie, Ppp1r3e, Prob1, Ptgfrn, Ptn, Pwp2, Pxdn, Qtrt2, Rab27a, Rcc1, Rccd1, Rgs14, Rhpn2,
Ring1, Rnf43, Sack1b, Scn2b, Selenov, Septin2, Serpina7, Sft2d2, Shq1, Slamf7, Slc13a5, Slc27a6, Slc2a9, Slc30a8, Slc45a3, Slc4a2, Smoc1, Smpdl3b, Snx11, Socs7, Spint2, Srpx, Srsf5, Sstr1, Tap2,
Thbs3, Themis, Tjp3, Tmc3, Tmc6, Tmcc3, Tmem74, Tmem79, Tmprss11d, Tmprss5, Tnfrsf13c, Tnfsf9, Tns3, Trim56, Trim7, Trpm1, Trpv4, Tspan15, Ttc21a, Ube2i, Uxs1, Vash1, Vat1, Vgll4, Wdfy1,
Yap1, Zbtb8b, Zfyve1, Zgpat, Zscan10

Gene list: Up-regulated Genes In Pons Of YAC84Q Tg(hATXN3) Mice GSE117605
Study: GSE117605
